Organism: Homo sapiens
Source: Harmonizome dataset CM4AI KOLF21J CRISPRi Gene Perturbation Atlas
Set type: gene perturbation
Association: gene-gene perturbation associations by differential expression of gene A following perturbation of gene B
Measurement: gene expression by RNA-seq

Increased expression (220):
RLBP1, CYP2E1, PCDHB1, TMEM151A, CNTNAP4, PACS2, NRAP, UCP1, RSPO3, DIRAS3, BTN1A1, IZUMO3, GPR55, ELAVL4, FPR1, HLX, CST11, RASL10A, CSRP3, FGD2, FAM180B, MS4A4A, GYPE, TNIP3, C12orf71,
JCHAIN, TMC3, ETV2, CHRNB4, SLC22A9, GPAT2, ZNF804B, TPRX1, PRSS22, ATOH7, SLC37A2, TMEM191C, RFPL2, OR1L6, MS4A15, KCNE2, DLX4, TMEM82, DLL4, LRRC63, TBATA, GPT, LOC107986837, JHY, CABCOCO1,
NSG2, SMIM41, ALPG, SQOR, MCHR2, SCEL, MLN, CLEC20A, MINDY4B, SMIM31, LRTM3, SPATA31H1, CIMIP2C, LY6S, EXOC1L, CPNE8-AS1, SAXO4, H4C14, H3-7, MUSTN1, TFF3, TMEM40, GZMM, SIM2, NPIPB9,
UROC1, PTP4A1, CKM, TRIM60, MAP1LC3C, IL12RB1, CFAP45, C1QL2, OR2L2, MIOX, GCSAM, ARL14EPL, PRDM6, SDR16C5, SYT15, LRRN4CL, ASIC3, CCDC121, ACTL8, MAPK11, LCNL1, GPR12, OR9A4, CPSF4L, FAM163A,
SLC6A17, TRADD, TMBIM1, OXGR1, TMEM132D, DCT, KIF4B, PRSS54, ANKRD62, FCN3, PLA2G4D, CPZ, CABP7, RPA4, C2CD4D, PCDHGA2, BCO1, MYADML2, INSL3, TSPAN16, OPTC, KCNA5, CCNA1, EIF4E1B, CFP,
OR13G1, ALDH3A1, CYP2D6, DHH, SLC22A24, NGB, BSPH1, CDH17, PRH2, ADGRD1, PSG8, TRHR, CYP3A43, NLRP3, IL17B, DCSTAMP, RAB7B, PLA2G1B, IL33, TEX36, APOL1, SHISA3, TMEM86A, MST1R, LY6G5C,
ASCL3, ABCA13, CDCP2, MT1A, RBP4, RGR, R3HDML, POLR2B, PTGDR, MINAR1, KLHDC8A, RSPO2, GNG3, NUDT17, HEATR5A, LTB4R, FBXL12, COL9A1, KCNH3, PAWR, ZBED8, USP39, NTSR1, GLUD1, PLEKHB2,
GABRA3, SLC30A3, TSEN34, SCLY, HIF1A, WNK3, TSR2, CFAP90, AXDND1, LEP, C22orf23, SLC15A5, ZNF853, SMOC1, ABCC8, GPR20, C1orf167, TBX6, SULT1C2, ABTB2, KIF13B, LEMD2, RPA1, LGALS3BP, PLCL1,
ADCY2, PDE5A, QPCT, PARD6G, NFKB1, ADGRE5, LHX4, ZNF182, MKRN2, PIP5KL1, ARHGAP33, GAB3, MTMR8, PRRG1, LPGAT1, GSTK1, ZCCHC17, LMBRD2, POLD4, KCNN3

Decreased expression (117):
- DCST1 (DC-STAMP domain containing 1)
- ADCYAP1R1 (ADCYAP receptor type I)
- PRSS53 (serine protease 53)
- SOX21 (SRY-box transcription factor 21)
- IRF4 (interferon regulatory factor 4)
- ERVFRD-1 (endogenous retrovirus group FRD member 1, envelope)
- CPO (carboxypeptidase O)
- BMX (BMX non-receptor tyrosine kinase)
- LRRC8C-DT (LRRC8C divergent transcript)
- HES4 (hes family bHLH transcription factor 4)
- JPH2 (junctophilin 2)
- DRICH1 (aspartate rich 1)
- GRM2 (glutamate metabotropic receptor 2)
- RNASEL (ribonuclease L)
- PPP1R36 (protein phosphatase 1 regulatory subunit 36)
- NELL1 (neural EGFL like 1)
- CYP26A1 (cytochrome P450 family 26 subfamily A member 1)
- KCNJ2 (potassium inwardly rectifying channel subfamily J member 2)
- GSTM2 (glutathione S-transferase mu 2)
- APLN (apelin)
- KCNK7 (potassium two pore domain channel subfamily K member 7)
- CEBPE (CCAAT enhancer binding protein epsilon)
- SCN7A (sodium voltage-gated channel alpha subunit 7)
- CLEC4A (C-type lectin domain family 4 member A)
- H2BC3 (H2B clustered histone 3)
- KCTD18 (potassium channel tetramerization domain containing 18)
- FAM151A (family with sequence similarity 151 member A)
- ACP7 (acid phosphatase 7, tartrate resistant (putative))
- SPMIP3 (sperm microtubule inner protein 3)
- ZPBP (zona pellucida binding protein)
- ZNF835 (zinc finger protein 835)
- SLC2A9 (solute carrier family 2 member 9)
- TRPC5 (transient receptor potential cation channel subfamily C member 5)
- TIGD6 (tigger transposable element derived 6)
- TMEM204 (transmembrane protein 204)
- CSF1 (colony stimulating factor 1)
- ACSL6 (acyl-CoA synthetase long chain family member 6)
- LMNTD1 (lamin tail domain containing 1)
- IFIT1B (interferon induced protein with tetratricopeptide repeats 1B)
- KISS1 (KiSS-1 metastasis suppressor)
- CFAP95 (cilia and flagella associated protein 95)
- PDCD2 (programmed cell death 2)
- RPL35 (ribosomal protein L35)
- TTC12 (tetratricopeptide repeat domain 12)
- LAGE3 (L antigen family member 3)
- UPF2 (UPF2 regulator of nonsense mediated mRNA decay)
- TNFAIP6 (TNF alpha induced protein 6)
- MRM3 (mitochondrial rRNA methyltransferase 3)
- SMCO4 (single-pass membrane protein with coiled-coil domains 4)
- UMPS (uridine monophosphate synthetase)
- LSM5 (LSM5 homolog, U6 small nuclear RNA and mRNA degradation associated)
- MED27 (mediator complex subunit 27)
- ZSWIM8 (zinc finger SWIM-type containing 8)
- MMP9 (matrix metallopeptidase 9)
- SLIRP (SRA stem-loop interacting RNA binding protein)
- NELFB (negative elongation factor complex member B)
- DOT1L (DOT1 like histone lysine methyltransferase)
- HDHD5 (haloacid dehalogenase like hydrolase domain containing 5)
- SETD9 (SET domain containing 9)
- CD151 (CD151 molecule (Raph blood group))
- C11orf98 (chromosome 11 open reading frame 98)
- COL6A6 (collagen type VI alpha 6 chain)
- KIF14 (kinesin family member 14)
- TJP3 (tight junction protein 3)
- PDHB (pyruvate dehydrogenase E1 subunit beta)
- EXO5 (exonuclease 5)
- PEX11A (peroxisomal biogenesis factor 11 alpha)
- ISOC1 (isochorismatase domain containing 1)
- ARF1 (ARF GTPase 1)
- ETHE1 (ETHE1 persulfide dioxygenase)
- EXOSC6 (exosome component 6)
- ID2 (inhibitor of DNA binding 2)
- SUCO (SUN domain containing ossification factor)
- TSNARE1 (t-SNARE domain containing 1)
- SLC8A2 (solute carrier family 8 member A2)
- RAB9B (RAB9B, member RAS oncogene family)
- C7orf78 (chromosome 7 open reading frame 78)
- RPL12 (ribosomal protein L12)
- FRMD6 (FERM domain containing 6)
- THEM4 (thioesterase superfamily member 4)
- RPS28 (ribosomal protein S28)
- CCNF (cyclin F)
- ZNF483 (zinc finger protein 483)
- SAAL1 (serum amyloid A like 1)
- ULK3 (unc-51 like kinase 3)
- ACTA2 (actin alpha 2, smooth muscle)
- ZNF43 (zinc finger protein 43)
- MCEE (methylmalonyl-CoA epimerase)
- DGCR6L (DiGeorge syndrome critical region gene 6 like)
- ZNF24 (zinc finger protein 24)
- FAM174B (family with sequence similarity 174 member B)
- CYB5D2 (cytochrome b5 domain containing 2)
- TMEM102 (transmembrane protein 102)
- COL6A3 (collagen type VI alpha 3 chain)
- P3H4 (prolyl 3-hydroxylase family member 4 (inactive))
- TMEM59 (transmembrane protein 59)
- ATF3 (activating transcription factor 3)
- PBDC1 (polysaccharide biosynthesis domain containing 1)
- RABGEF1 (RAB guanine nucleotide exchange factor 1)
- CLHC1 (clathrin heavy chain linker domain containing 1)
- ASB1 (ankyrin repeat and SOCS box containing 1)
- PARD6B (par-6 family cell polarity regulator beta)
- C19orf81 (chromosome 19 open reading frame 81)
- MRPL3 (mitochondrial ribosomal protein L3)
- CDK5 (cyclin dependent kinase 5)
- FBXW2 (F-box and WD repeat domain containing 2)
- TKFC (triokinase and FMN cyclase)
- CCDC92B (coiled-coil domain containing 92B)
- NUP188 (nucleoporin 188)
- PRR11 (proline rich 11)
- RSPH3 (radial spoke head 3)
- ACSS2 (acyl-CoA synthetase short chain family member 2)
- SLC25A11 (solute carrier family 25 member 11)
- UBL5 (ubiquitin like 5)
- HTRA1 (HtrA serine peptidase 1)
- ITIH5 (inter-alpha-trypsin inhibitor heavy chain 5)
- EPHB2 (EPH receptor B2)

Gene list: OSBPL10
oxysterol binding protein-like 10. This gene encodes a member of the oxysterol-binding protein (OSBP) family, a group of intracellular lipid receptors. Like most members, the encoded protein contains an N-terminal pleckstrin homology domain and a highly conserved C-terminal OSBP-like sterol-binding domain. Multiple transcript variants encoding different isoforms have been found for this gene. [provided by RefSeq, Mar 2010] (NCBI Entrez Gene Database, 114884)
